# CPC013 A549 6H-s1249-10.0

Organism: Homo sapiens
Source: Enrichr library LINCS L1000 Chem Pert
Set type: genes differentially expressed after treatment with a drug or compound
Resource: https://clue.io/

Up-regulated or higher (128):
TAF1D, RETSAT, CAD, IER3IP1, NBR1, HNRNPA3, ALDOB, IRF7, DR1, ELK3, FPGS, CCR1, PVALB, TMEM94, MAP2K2, MT1G, ID4, IL1R1, ARHGAP19, LPCAT3, ABCA1, ETF1, COCH, TOX4, ADAMTS8,
ZNHIT2, ASB4, PLSCR2, FKBP1A, DUOX2, PLEKHH3, ALMS1, AMDHD2, AFF1, OR10J1, KCNJ5, AGER, CCDC91, EPS15, DLEC1, CHRNB1, MAP4K5, KLHL20, ZNF783, ZNF787, LMO4, C1D, DDAH1, NRTN, LPCAT4,
IFI44L, PTMA, POU3F2, TMEM132A, GRM5, CCL17, KCND3, PLXDC1, MBNL1, ARID1A, IL22RA1, PROM1, FPR2, RENBP, IL17RC, NR2E3, NUDT21, PNOC, ADCY9, FAM234B, FRMPD1, TCF3, ITGBL1, ZNF79, APMAP,
ZNF83, CD164, IL13RA1, MIS18A, CNOT8, CFHR4, NEU2, NRSN2, CPNE6, ESR1, ATP8A1, ZNF821, ID3, ADK, CDH8, PPIA, LILRB3, MTMR7, PVR, NR3C2, PPP1R7, BMP15, PLXNA1, CCND2, SSTR3,
SHTN1, ST8SIA3, APOA1, IFNW1, ZNF862, MEIS3P1, ITGB5, ZNHIT6, CTTN, TM9SF1, BCL6, SNHG20, CNOT3, KLK13, ATOSB, ZNHIT3, SLC3A2, TCF12, FRZB, NPM1, NCR3, ICE1, SLC5A6, HUS1, NR3C1,
PIGF, UCP3, JMJD7

Down-regulated or lower (65):
AASDHPPT ABCG1 ACTB ACTL7A ANKRD10 AOX1 AP3S2 APP ARHGAP25 ARHGAP32 ATP2A3 ATXN3L AURKA BECN1 BTG3 CACYBP CBX3 CCHCR1 CCL18 CDC25B CHIC2 CIAO3 COL9A2 CREBL2 CRX
DDR1 DPP3 EGFR ELAVL1 EML3 FDFT1 FKBP4 GBX2 GCAT GRM1 HEG1 HGF HROB INPP1 JADE2 JMJD6 MELK NALF2 NMT1 NOSIP NPEPL1 NUSAP1 PARP1 PHGDH PIK3R4
PSMB10 PSMD2 PTK2B RAC2 RAD9A RELB RHOV RPN1 SKIC2 TBC1D31 TBP TFDP1 TMEM109 UGDH WDR26
